# CPC009 VCAP 24H-BRD-K03829970-10.0

Organism: Homo sapiens
Source: Enrichr library LINCS L1000 Chem Pert
Set type: genes differentially expressed after treatment with a drug or compound
Resource: https://clue.io/

Up-regulated or higher (197):
AASS, ACAA2, ACTL7A, ADAMTS7, ADRB3, AHCYL2, AIRIM, ALOX5AP, ANKRA2, ANO2, APLNR, APMAP, APPBP2, ARSD, ATAD2, ATP2B2, ATP5MJ, ATP8B2, AURKA, BCL7C, BMP3, C11orf71, C6orf62, CACNA1D, CALU,
CAPRIN1, CCDC59, CCKBR, CCL4, CCNA1, CCNA2, CCND2, CCT8L2, CD3E, CD59, CD93, CDC14B, CDV3, CEP104, CETN1, CHMP6, CLASP2, COPZ1, COX7A2, COX7B, CPNE6, CSPP1, CYP3A43, CYP4F11, DAG1,
DCAF11, DHRS12, DICER1, DKK3, DNASE1L2, DOCK6, DPM3, DPT, DYNC1LI1, DYRK2, ECPAS, EDEM3, EFCAB11, EI24, ELP4, ENSA, EPAS1, FOXN2, FRS2, GADD45A, GDF10, GJB3, GLI2, GP9, GPR22,
GRM4, GUSBP11, H2BC4, HCG4B, HEMK1, HESX1, HLA-DRA, HOXB8, HOXD11, HSPA13, HSPH1, HTR2C, HTR3A, HTR5A, ICAM3, IDH3A, IKBKB, IL6ST, IPO13, ITGA2B, KCNN4, KHDRBS1, KHSRP, KIAA0319L, KIAA0509,
KLF9, KRT10, KYAT3, LAMP2, LILRA6, LIMCH1, LMO4, LOC100508797, LOC220594, LONP2, LOXL2, LRCH1, LRFN4, LSM14A, LST1, LYRM1, MAP4K5, MELK, MFF, MPIG6B, MRPS16, MTCL2, MTHFR, MYC, NEDD4L,
NPR2, NPY, NQO2, NR0B1, NR0B2, NRF1, NRSN2, NRTN, OAS1, ODR4, OGFRL1, OR1D2, OSGIN1, P2RY14, P2RY2, P4HA2, PAGR1, PARD3, PCBP2, PLS1, PLXNA1, PMM2, PNOC, PPP1R14B, PPP2R5D,
PRCP, PRLH, PTPRC, PTPRF, PTPRO, RAB2A, RAB3GAP2, RAD50, RBCK1, RFPL2, RHAG, RPA1, RPL18, SKIC2, SLC30A10, SMC1A, STK10, SZRD1, TAF1A, TALDO1, TANC2, TAX1BP1, TBC1D31, TCF3, TCOF1,
TJP3, TM9SF1, TMEM8B, TMEM97, TOX, UBAP2L, UBL4A, USP29, UTP25, VAMP2, VWA7, WASHC3, WFDC8, ZMIZ1, ZNF407, ZNF512B, ZNF783, ZNF787, ZNF79, ZNHIT2, ZNHIT3, ZNHIT6

Down-regulated or lower (117):
CASKIN2, HACD3, ART3, AKAP13, CROCC, CETN3, HNF4A, CRYGA, HNRNPF, ADK, ACSL5, GPRC5B, SEC63, DPYS, SATB1, CYB5B, FEN1, ZMYM2, FTSJ1, NUDT7, CDK2, RAP2A, NRG1, B9D1, MAPK9,
DICER1, KIF22, AURKA, CER1, CBLB, KCNJ14, NRIP1, ARID4A, ARID5A, ME2, DDR1, CRYGC, ARHGAP25, CTSD, AFF1, LINC00115, ABHD2, ANGPT2, CNTN2, MYL9, GPR161, FCMR, DCAF6, CTTN, CLCNKB,
NIBAN1, ETS2, PAFAH1B1, SMNDC1, C6orf47, CENPN, TPD52L2, HPN, NUP210, INTS3, CYP1A1, CD84, CENPS, CORO1A, HR44, CYFIP2, BRD3, C2CD2, CHCHD7, STXBP2, FGFR2, CRYGB, G6PC2, FCGR2C, TAF1,
CXCR3, HAUS6, CRLF2, DIAPH1, NOP14-AS1, HPRT1, CD244, ATF6, MOG, AQP5, DNAJC9, TATDN2, PMVK, SCAND1, PAICS, AMH, EIF2B4, CASP2, JADE2, UBE3C, GNG5, ANXA2P3, ASS1, FN1, VPS72,
CACYBP, CDKN1A, ASIC3, ATG2B, CALM3, BCKDHB, HNRNPL, DLGAP1, OXCT1, P2RY13, CSRP1, NNT, ACTL8, SLC25A46, FBLN2, RIDA, GLOD4
